Organism: Homo sapiens
Source: Harmonizome dataset Tahoe Therapeutics Tahoe 100M Perturbation Atlas
Set type: drug perturbation
Association: gene-drug perturbation associations by differential expression of gene following drug perturbation
Measurement: gene expression by RNA-seq

Increased expression (100):
RPL7A, RPL37A, OGA, GBE1, PRRC2C, SRRM2, MT2A, NAV2, SETD5, CAMTA1, RPS12, HSP90AB1, PNISR, MCL1, ATP13A3, RASA2, FMNL2, PPP2R2A, RPL23, LAMB3, SRSF11, ANKRD11, HNRNPU, ZNF292, HNRNPA2B1,
RAD51B, CAPRIN2, RPL26, SET, WDR43, DGKI, RPS17, HNRNPM, ARGLU1, EIF4B, EWSR1, DENND1A, WAC, RPL11, LPP, POLR2B, EIF3E, PSME4, UBR5, ECT2, PTBP2, CTNND1, PNN, SMARCC1, RPL5,
SRPK2, PIP5K1A, ANO6, NUP58, CALR, DNMT1, CASC3, HELZ, ADAM17, KLC1, ABI1, KMT2E, TIAL1, UBE2E1, USP3, AKAP12, LUC7L, RAD23B, CTBP2, PPP1R15A, CAND1, RBM17, PRKRIP1, RBM33, FUBP3,
SNX14, BHLHE40, DDX39B, RBM5, RPL9, UBE2D3, ANKRD12, ARPC2, ERC1, PRELID2, RPS21, YWHAE, DENR, SRSF4, EIF2S3, NAP1L1, NAA35, RBM25, RRAS2, DHX15, YWHAQ, PITPNB, GIGYF2, RNMT, RPS4X

Decreased expression (100):
- HSPA5 (heat shock protein family A (Hsp70) member 5)
- ABL2 (ABL proto-oncogene 2, non-receptor tyrosine kinase)
- HSP90B1 (heat shock protein 90 beta family member 1)
- PABPC1 (poly(A) binding protein cytoplasmic 1)
- IARS1 (isoleucyl-tRNA synthetase 1)
- MCTP1 (multiple C2 and transmembrane domain containing 1)
- JMJD1C (jumonji domain containing 1C)
- LOC112694756 (uncharaterized LOC112694756)
- ACTG1 (actin gamma 1)
- PHLDA1 (pleckstrin homology like domain family A member 1)
- FTL (ferritin light chain)
- FRMD6 (FERM domain containing 6)
- PDIA3 (protein disulfide isomerase family A member 3)
- SEMA3A (semaphorin 3A)
- POTEF (POTE ankyrin domain family member F)
- TXNRD1 (thioredoxin reductase 1)
- RPLP1 (ribosomal protein lateral stalk subunit P1)
- GAPDH (glyceraldehyde-3-phosphate dehydrogenase)
- HMGA1 (high mobility group AT-hook 1)
- SETX (senataxin)
- LDHA (lactate dehydrogenase A)
- RAB7A (RAB7A, member RAS oncogene family)
- EGR1 (early growth response 1)
- SMURF2 (SMAD specific E3 ubiquitin protein ligase 2)
- ZFP36L1 (ZFP36 like 1 zinc finger CCCH-type)
- RPLP0 (ribosomal protein lateral stalk subunit P0)
- CANX (calnexin)
- TEAD1 (TEA domain transcription factor 1)
- CALU (calumenin)
- TNFRSF10D (TNF receptor superfamily member 10d)
- JUN (Jun proto-oncogene, AP-1 transcription factor subunit)
- NUFIP2 (nuclear FMR1 interacting protein 2)
- UBC (ubiquitin C)
- WNK1 (WNK lysine deficient protein kinase 1)
- MAP1LC3B (microtubule associated protein 1 light chain 3 beta)
- SLC38A2 (solute carrier family 38 member 2)
- BLZF1 (basic leucine zipper nuclear factor 1)
- ATP2A2 (ATPase sarcoplasmic/endoplasmic reticulum Ca2+ transporting 2)
- PFN1 (profilin 1)
- NDRG1 (N-myc downstream regulated 1)
- CD44 (CD44 molecule (IN blood group))
- SERPINE1 (serpin family E member 1)
- DGKH (diacylglycerol kinase eta)
- CREB5 (cAMP responsive element binding protein 5)
- MYC (MYC proto-oncogene, bHLH transcription factor)
- TCF12 (transcription factor 12)
- APLP2 (amyloid beta precursor like protein 2)
- LATS2 (large tumor suppressor kinase 2)
- TIMP1 (TIMP metallopeptidase inhibitor 1)
- DYNC1H1 (dynein cytoplasmic 1 heavy chain 1)
- TTC3 (tetratricopeptide repeat domain 3)
- CLTC (clathrin heavy chain)
- RPL27A (ribosomal protein L27a)
- HERPUD1 (homocysteine inducible ER protein with ubiquitin like domain 1)
- HNRNPC (heterogeneous nuclear ribonucleoprotein C)
- SPRY4 (sprouty RTK signaling antagonist 4)
- CBL (Cbl proto-oncogene)
- TMBIM6 (transmembrane BAX inhibitor motif containing 6)
- SGMS2 (sphingomyelin synthase 2)
- VDAC1 (voltage dependent anion channel 1)
- ROCK2 (Rho associated coiled-coil containing protein kinase 2)
- BRD2 (bromodomain containing 2)
- C2CD2 (C2 calcium dependent domain containing 2)
- CD68 (CD68 molecule)
- PTPRG (protein tyrosine phosphatase receptor type G)
- RPL28 (ribosomal protein L28)
- RPL7 (ribosomal protein L7)
- EIF1 (eukaryotic translation initiation factor 1)
- MTHFD1L (methylenetetrahydrofolate dehydrogenase (NADP+ dependent) 1 like)
- FKBP15 (FKBP prolyl isomerase family member 15)
- ARHGEF12 (Rho guanine nucleotide exchange factor 12)
- SCD (stearoyl-CoA desaturase)
- NPR2 (natriuretic peptide receptor 2)
- PPP2CB (protein phosphatase 2 catalytic subunit beta)
- ACSL4 (acyl-CoA synthetase long chain family member 4)
- ARFGEF2 (ARF guanine nucleotide exchange factor 2)
- ARF4 (ARF GTPase 4)
- TNIK (TRAF2 and NCK interacting kinase)
- DARS1 (aspartyl-tRNA synthetase 1)
- ANKIB1 (ankyrin repeat and IBR domain containing 1)
- GLG1 (golgi glycoprotein 1)
- PTPN1 (protein tyrosine phosphatase non-receptor type 1)
- ASNS (asparagine synthetase (glutamine-hydrolyzing))
- ADAR (adenosine deaminase RNA specific)
- ANXA2 (annexin A2)
- REV3L (REV3 like, DNA directed polymerase zeta catalytic subunit)
- ZNF438 (zinc finger protein 438)
- RAD21 (RAD21 cohesin complex component)
- STARD13 (StAR related lipid transfer domain containing 13)
- ZBTB38 (zinc finger and BTB domain containing 38)
- SQLE (squalene epoxidase)
- MAPK8 (mitogen-activated protein kinase 8)
- PAICS (phosphoribosylaminoimidazole carboxylase and phosphoribosylaminoimidazolesuccinocarboxamide synthase)
- PDIA6 (protein disulfide isomerase family A member 6)
- LARGE1 (LARGE xylosyl- and glucuronyltransferase 1)
- HMGA2 (high mobility group AT-hook 2)
- ARF1 (ARF GTPase 1)
- EIF4G3 (eukaryotic translation initiation factor 4 gamma 3)
- GTF2B (general transcription factor IIB)
- HDAC9 (histone deacetylase 9)

Set: Topotecan (hydrochloride)_RKO
Topotecan (hydrochloride) perturbation in RKO cell line (Tahoe Therapeutics)
